Organism: Homo sapiens
Source: Harmonizome dataset Tahoe Therapeutics Tahoe 100M Perturbation Atlas
Set type: drug perturbation
Association: gene-drug perturbation associations by differential expression of gene following drug perturbation
Measurement: gene expression by RNA-seq

Increased expression (100):
- HMGA2 (high mobility group AT-hook 2)
- CD55 (CD55 molecule (Cromer blood group))
- SIPA1L1 (signal induced proliferation associated 1 like 1)
- NAV2 (neuron navigator 2)
- HIVEP2 (HIVEP zinc finger 2)
- MT2A (metallothionein 2A)
- SMAD3 (SMAD family member 3)
- ANKRD28 (ankyrin repeat domain 28)
- TANC2 (tetratricopeptide repeat, ankyrin repeat and coiled-coil containing 2)
- MAGI2 (membrane associated guanylate kinase, WW and PDZ domain containing 2)
- PDLIM5 (PDZ and LIM domain 5)
- PRELID2 (PRELI domain containing 2)
- ABTB2 (ankyrin repeat and BTB domain containing 2)
- HIPK2 (homeodomain interacting protein kinase 2)
- ZNF638 (zinc finger protein 638)
- PPFIBP1 (PPFIB scaffold protein 1)
- IMMP2L (inner mitochondrial membrane peptidase subunit 2)
- MAML2 (mastermind like transcriptional coactivator 2)
- ERRFI1 (ERBB receptor feedback inhibitor 1)
- LRMDA (leucine rich melanocyte differentiation associated)
- INTS6 (integrator complex subunit 6)
- AADAC (arylacetamide deacetylase)
- GAREM1 (GRB2 associated regulator of MAPK1 subtype 1)
- EFNA5 (ephrin A5)
- MYC (MYC proto-oncogene, bHLH transcription factor)
- EHBP1 (EH domain binding protein 1)
- RAD51B (RAD51 paralog B)
- MAP4K4 (mitogen-activated protein kinase kinase kinase kinase 4)
- NHS (NHS actin remodeling regulator)
- EPS8 (EGFR pathway substrate 8, signaling adaptor)
- BACE2 (beta-secretase 2)
- GBE1 (1,4-alpha-glucan branching enzyme 1)
- TUT7 (terminal uridylyl transferase 7)
- CCSER1 (coiled-coil serine rich protein 1)
- ALCAM (activated leukocyte cell adhesion molecule)
- NTN4 (netrin 4)
- RALGAPA1 (Ral GTPase activating protein catalytic subunit alpha 1)
- PHF14 (PHD finger protein 14)
- ZSWIM6 (zinc finger SWIM-type containing 6)
- LHFPL2 (LHFPL tetraspan subfamily member 2)
- ATXN1 (ataxin 1)
- MBNL1 (muscleblind like splicing regulator 1)
- WWTR1 (WW domain containing transcription regulator 1)
- NEBL (nebulette)
- RHCG (Rh family C glycoprotein)
- LGALS12 (galectin 12)
- GRIK5 (glutamate ionotropic receptor kainate type subunit 5)
- WLS (Wnt ligand secretion mediator)
- RERE (arginine-glutamic acid dipeptide repeats)
- SUMF1 (sulfatase modifying factor 1)
- SYT1 (synaptotagmin 1)
- MIPOL1 (mirror-image polydactyly 1)
- MMAB (metabolism of cobalamin associated B)
- MYOF (myoferlin)
- NFATC2 (nuclear factor of activated T cells 2)
- SLC38A2 (solute carrier family 38 member 2)
- GPC6 (glypican 6)
- GPHN (gephyrin)
- SDK1 (sidekick cell adhesion molecule 1)
- DST (dystonin)
- TBC1D5 (TBC1 domain family member 5)
- TRIO (trio Rho guanine nucleotide exchange factor)
- FLRT2 (fibronectin leucine rich transmembrane protein 2)
- UBE2E2 (ubiquitin conjugating enzyme E2 E2)
- ANO6 (anoctamin 6)
- RUNX1 (RUNX family transcription factor 1)
- UTRN (utrophin)
- DIP2C (DIP2 acetate--CoA ligase C (putative))
- NABP1 (nucleic acid binding protein 1)
- INPP4B (inositol polyphosphate-4-phosphatase type II B)
- PALM2AKAP2 (PALM2 and AKAP2 fusion)
- ARHGAP26 (Rho GTPase activating protein 26)
- SMYD3 (SET and MYND domain containing 3)
- ELL2 (elongation factor for RNA polymerase II 2)
- PMEPA1 (prostate transmembrane protein, androgen induced 1)
- GFPT2 (glutamine--fructose-6-phosphate transaminase 2)
- TFPI (tissue factor pathway inhibitor)
- CAPRIN2 (caprin family member 2)
- BCL11A (BCL11 transcription factor A)
- STK38L (serine/threonine kinase 38 like)
- EGFR (epidermal growth factor receptor)
- TTC28 (tetratricopeptide repeat domain 28)
- FNDC3A (fibronectin type III domain containing 3A)
- ZBTB38 (zinc finger and BTB domain containing 38)
- ABL2 (ABL proto-oncogene 2, non-receptor tyrosine kinase)
- ZEB1 (zinc finger E-box binding homeobox 1)
- EZR (ezrin)
- KSR1 (kinase suppressor of ras 1)
- KCNMA1 (potassium calcium-activated channel subfamily M alpha 1)
- WWOX (WW domain containing oxidoreductase)
- USP53 (ubiquitin specific peptidase 53)
- MEIS1 (Meis homeobox 1)
- LOXL2 (lysyl oxidase like 2)
- NOTCH2 (notch receptor 2)
- ATP2B1 (ATPase plasma membrane Ca2+ transporting 1)
- MAST4 (microtubule associated serine/threonine kinase family member 4)
- PTPRM (protein tyrosine phosphatase receptor type M)
- GLS2 (glutaminase 2)
- BCKDHB (branched chain keto acid dehydrogenase E1 subunit beta)
- FHIT (fragile histidine triad diadenosine triphosphatase)

Decreased expression (100):
- VIM (vimentin)
- TMSB10 (thymosin beta 10)
- GAPDH (glyceraldehyde-3-phosphate dehydrogenase)
- UBC (ubiquitin C)
- PCBP2 (poly(rC) binding protein 2)
- IGFBP3 (insulin like growth factor binding protein 3)
- CXCL8 (C-X-C motif chemokine ligand 8)
- LOX (lysyl oxidase)
- STC1 (stanniocalcin 1)
- TIMP1 (TIMP metallopeptidase inhibitor 1)
- P4HB (prolyl 4-hydroxylase subunit beta)
- HSP90AB1 (heat shock protein 90 alpha family class B member 1)
- LRRFIP1 (LRR binding FLII interacting protein 1)
- PTGS2 (prostaglandin-endoperoxide synthase 2)
- TFPI2 (tissue factor pathway inhibitor 2)
- ENO1 (enolase 1)
- PTMA (prothymosin alpha)
- HSPA5 (heat shock protein family A (Hsp70) member 5)
- NAP1L1 (nucleosome assembly protein 1 like 1)
- CD44 (CD44 molecule (IN blood group))
- NDRG1 (N-myc downstream regulated 1)
- EEF2 (eukaryotic translation elongation factor 2)
- S100A6 (S100 calcium binding protein A6)
- CAMK1D (calcium/calmodulin dependent protein kinase ID)
- SCD (stearoyl-CoA desaturase)
- SOD2 (superoxide dismutase 2)
- OSMR (oncostatin M receptor)
- TPT1 (tumor protein, translationally-controlled 1)
- RBPJ (recombination signal binding protein for immunoglobulin kappa J region)
- PTPN12 (protein tyrosine phosphatase non-receptor type 12)
- CDCP1 (CUB domain containing protein 1)
- KDM2A (lysine demethylase 2A)
- IFI6 (interferon alpha inducible protein 6)
- B2M (beta-2-microglobulin)
- MTSS1 (MTSS I-BAR domain containing 1)
- ZMYND8 (zinc finger MYND-type containing 8)
- CANX (calnexin)
- RPS12 (ribosomal protein S12)
- RAB1A (RAB1A, member RAS oncogene family)
- SOX4 (SRY-box transcription factor 4)
- CYP1B1 (cytochrome P450 family 1 subfamily B member 1)
- PDE4D (phosphodiesterase 4D)
- RAB27B (RAB27B, member RAS oncogene family)
- SERPINE2 (serpin family E member 2)
- NAMPT (nicotinamide phosphoribosyltransferase)
- MEF2A (myocyte enhancer factor 2A)
- RAP1B (RAP1B, member of RAS oncogene family)
- ATP13A3 (ATPase 13A3)
- DLG1 (discs large MAGUK scaffold protein 1)
- ZFP36L1 (ZFP36 like 1 zinc finger CCCH-type)
- TM4SF1 (transmembrane 4 L six family member 1)
- TMSB4X (thymosin beta 4 X-linked)
- RABGEF1 (RAB guanine nucleotide exchange factor 1)
- BTG1 (BTG anti-proliferation factor 1)
- NRG1 (neuregulin 1)
- PRRC2C (proline rich coiled-coil 2C)
- PDIA3 (protein disulfide isomerase family A member 3)
- GOLGA4 (golgin A4)
- LMAN1 (lectin, mannose binding 1)
- IL1B (interleukin 1 beta)
- LDHA (lactate dehydrogenase A)
- ARHGAP5 (Rho GTPase activating protein 5)
- EIF3B (eukaryotic translation initiation factor 3 subunit B)
- AGAP1 (ArfGAP with GTPase domain, ankyrin repeat and PH domain 1)
- CALR (calreticulin)
- FTL (ferritin light chain)
- ENO2 (enolase 2)
- HDLBP (high density lipoprotein binding protein)
- NAV3 (neuron navigator 3)
- SNX9 (sorting nexin 9)
- PKM (pyruvate kinase M1/2)
- NPC1 (NPC intracellular cholesterol transporter 1)
- FN1 (fibronectin 1)
- PGK1 (phosphoglycerate kinase 1)
- CALU (calumenin)
- ETV6 (ETS variant transcription factor 6)
- PDIA6 (protein disulfide isomerase family A member 6)
- OS9 (OS9 endoplasmic reticulum lectin)
- CLMP (CXADR like cell adhesion molecule)
- LOC102724023 (glutamine amidotransferase class 1 domain containing 3B)
- PABPC1 (poly(A) binding protein cytoplasmic 1)
- EIF1 (eukaryotic translation initiation factor 1)
- HPCAL1 (hippocalcin like 1)
- RPS6KA3 (ribosomal protein S6 kinase A3)
- ARL4C (ARF like GTPase 4C)
- APP (amyloid beta precursor protein)
- TIMP3 (TIMP metallopeptidase inhibitor 3)
- PRRX1 (paired related homeobox 1)
- GLCCI1 (glucocorticoid induced 1)
- ERO1A (endoplasmic reticulum oxidoreductase 1 alpha)
- CNOT2 (CCR4-NOT transcription complex subunit 2)
- RIOK3 (RIO kinase 3)
- RPS17 (ribosomal protein S17)
- HMGA1 (high mobility group AT-hook 1)
- RPS3 (ribosomal protein S3)
- SLC5A3 (solute carrier family 5 member 3)
- PTGIS (prostaglandin I2 synthase)
- DDIT3 (DNA damage inducible transcript 3)
- RAI14 (retinoic acid induced 14)
- PDIA4 (protein disulfide isomerase family A member 4)

Gene list: Berberine (chloride hydrate)_NCI-H1792
Berberine (chloride hydrate) perturbation in NCI-H1792 cell line (Tahoe Therapeutics)
